Silenced gene: DDX19B
Species: Homo sapiens
Database: CM4AI KOLF21J CRISPRi Gene Perturbation Atlas, Harmonizome

Up-regulated genes (232):
PCDHA3, TCN1, LMOD3, PHB2, C1orf162, SLFN12L, PPP1R3G, TMEM138, SPNS2, ZCCHC18, SLC6A3, ITIH6, RCN1, KCNA2, TXNDC8, GCM2, STK40, ANKRD60, COL16A1, NMRK1, EPB41L3, SLC26A4, DPY19L1, HCRT, CLDN9,
DEPP1, CALML4, ENDOU, PTGFR, NET1, ATP8B4, PTGER1, DCAF8L2, CELA3B, SUGP1, HMBS, HACL2, CCL27, TEX261, NDUFA10, RHOT1, CYBB, AIPL1, UPK3B, SNPH, ICAM2, TEX26, CAPN14, ADORA1, PGD,
PODN, INHBB, ZNF534, ZNF441, AVPR1B, LRRC37B, PON1, DNM2, MID2, LGALS4, PADI4, PRSS22, NANOGNB, ASPG, OASL, CYP2E1, PRB2, HEPACAM, MEPE, LCN12, TRPM8, OR5V1, PITPNB, NDP, GSTM5,
ISOC2, GPR142, TMEM130, TNFRSF19, SLC22A10, SLC35G6, KRT78, NCR3LG1, HUS1B, XG, FIBIN, AGTR1, GREP1, SPINT3, PNLDC1, TMED9, TMEM156, IL1R1, WDR44, CFHR3, BBLN, OTOGL, GADD45GIP1, ROPN1L, COX8A,
INSM1, PRRX1, KCNS1, C5AR1, NMUR1, ADGRA1, SERPINB8, PNMA6F, CCN5, SYT5, ZNF791, ADAD2, H4C12, HLA-G, INHBC, FUT3, HIPK2, NARS2, FABP12, USP45, HOXB2, PLA1A, ADH1A, AGR2, PCDHB11,
TBX1, ACKR1, NOL11, RNF133, ANKRD2, COL15A1, ITGBL1, TDRD6, MST1R, CATIP, LY96, CCDC38, GMFG, PNLIP, RSBN1L, TGM4, LTF, BHLHE40, DRD2, KIF21A, DPRX, WDR73, XPNPEP2, EXOC3L1, GFRAL,
PLA2R1, SLC5A11, PRTN3, TRAPPC6A, OTOS, HVCN1, PRR4, THOC7, TEKT1, CHSY1, KMT2E, RIIAD1, ETV3L, RETREG1, PARD6G, TLE4, KRT77, SLC7A9, CFI, PDYN, ITGA9, PKHD1L1, CCNA1, FOXJ1, EMP1,
SCN10A, TBC1D3B, ZPBP, COX4I2, CD93, KLHL33, COL19A1, CASQ1, MPZL2, HCRTR1, RHAG, ST18, CFP, GBA3, CH25H, CLIP4, METTL21C, FOLR1, BCAS3, RABGGTB, DEFB103B, CLEC12A, DBH, C11orf87, RPL30,
PSG9, GRIA3, HTR3C, EIF3E, CRTC2, CCDC166, SSBP2, NPIPB9, ANKRD30B, CFAP299, GPR150, GLUL, ARHGAP40, GDNF, CMTM2, TEX35, LMOD2, NTSR2, CCSER2, LRRC66, KAZALD1, SERPINC1, COPZ2, SQOR, ART1,
CACNA2D4, NR4A3, PCDH20, ADO, RERGL, FZD9, DESI2
